Organism: Homo sapiens
Source: Harmonizome dataset CMAP Signatures of Differentially Expressed Genes for Small Molecules
Set type: small molecule perturbation
Association: gene-small molecule associations by differential expression of gene following small molecule perturbation
Measurement: gene expression by microarray

Increased expression (100):
LARP7, PMS2P3, F2R, PTPN21, SLC24A1, KAZALD1, ARHGAP1, ZNF571, TRIM23, DNAJB9, TNFRSF8, CORO1B, SH3BP5, ZC3H13, CRMP1, PRKAR1B, CSPG5, CXCL5, NFATC3, FLOT1, C22orf46P, NMT1, RHEB, HERPUD1, RPS6KA6,
TLN2, FAM174B, TSPAN8, TRAF3IP2, CACNA1A, DXO, CDC42, ANXA10, SOAT1, MID1, ROR1, TRAPPC13, NCKAP1, GPRASP1, AGFG2, NMT2, SPTBN1, CREB5, BCAM, RCBTB1, PTPN18, ING4, PEX6, FOSL2, SLC31A1,
SLC7A8, PSME3, CCNJ, SBNO1, TBXA2R, RUNX1, CHPF2, MIR22HG, GK, NUP214, TMEM259, CCDC9, GABARAPL3, SPOCK3, TBL1X, EGR1, URB1, WDR25, NOAZFP, MRPL41, PIP4K2B, TMEFF1, TADA2A, AAK1, ZNF747,
KCNS1, NFKBIL1, H4C1, PRKAG2, MVK, CTDSPL, GLDC, PRSS53, PCOLCE, BAZ1B, FAS, AMT, SELENOP, EIF5, HS3ST1, LRFN3, CCNP, APOC1, NRP2, PTAFR, KRIT1, RBM19, MAP2K5, CFAP69, TLE2

Decreased expression (98):
ZNF408 IFT54 DHRS9 C8orf44 MMP2 SPEG GNB1L CORO1A TMEM121 MILR1 TAF15 ZNF35 ZDHHC11 NT5DC3 DEF6 SLC25A10 CCNE1 GPR19 FAM120C FAM131A POMT2 RNF122 PHC1 ASH1L ODF2
HROB PCYT2 ZC3H12A ZNF34 FAM86C1P MPP1 ITGA3 CST1 DENND4B DNMBP SLC4A1AP ZNF180 PLCG2 CARD8 TMEM115 DPF3 SLC30A1 FBXL7 CINP APOLD1 NUDT13 PLEKHF1 DPH2 RPS6KB2 ZNF669
SDC3 SNAPC2 HOXA1 NINJ1 OSR2 HPS6 ZNF84 HSF2BP OLFML2A TSSC4 CCDC85C C1QTNF1 ACADSB MAP3K20 TINAGL1 TMBIM1 IL17RA HOXA2 MPI ZNF574 DTX2 MLYCD GARRE1 NME5 KDM5C
LAMC3 C1orf159 GLS2 GNAZ RPS6KA4 CPAP PRR15L A1CF PRAME KIRREL1 PRPH RANBP17 CCDC88C HOXC13 GPATCH1 SPATA2L SCAI NEK11 DMBT1 KIFC1 MAGEF1 FAM193B TRPV1

Set: haloperidol-1244
